Gene set: RGFP966
Species: Homo sapiens
Database: Harmonizome dataset DeepCoverMOA Drug Mechanisms of Action
Link: https://pubchem.ncbi.nlm.nih.gov/compound/56650312
Set type: drug perturbation
Association: gene-small molecule associations by differential expression of gene following small molecule perturbation
Measurement: protein expression by mass spectrometry

High expression (100):
- DHRS2 (dehydrogenase/reductase 2)
- MAP2 (microtubule associated protein 2)
- CRYM (crystallin mu)
- CA8 (carbonic anhydrase 8 (inactive))
- HPCAL4 (hippocalcin like 4)
- LMCD1 (LIM and cysteine rich domains 1)
- CCN3 (cellular communication network factor 3)
- MLLT3 (MLLT3 super elongation complex subunit)
- HLA-F (major histocompatibility complex, class I, F)
- MT1X (metallothionein 1X)
- VWA5B2 (von Willebrand factor A domain containing 5B2)
- PALM3 (paralemmin 3)
- PDLIM3 (PDZ and LIM domain 3)
- RAB6B (RAB6B, member RAS oncogene family)
- IQGAP2 (IQ motif containing GTPase activating protein 2)
- KCTD12 (potassium channel tetramerization domain containing 12)
- STX1A (syntaxin 1A)
- ARG2 (arginase 2)
- PCDH1 (protocadherin 1)
- FZD3 (frizzled class receptor 3)
- TMOD2 (tropomodulin 2)
- SLC2A3 (solute carrier family 2 member 3)
- CORO1A (coronin 1A)
- SEPTIN3 (septin 3)
- PSMB9 (proteasome 20S subunit beta 9)
- DPYD (dihydropyrimidine dehydrogenase)
- TGM2 (transglutaminase 2)
- PDE5A (phosphodiesterase 5A)
- SEMA3C (semaphorin 3C)
- ARHGEF40 (Rho guanine nucleotide exchange factor 40)
- AREG (amphiregulin)
- PRSS23 (serine protease 23)
- CCDC170 (coiled-coil domain containing 170)
- MACIR (macrophage immunometabolism regulator)
- COBL (cordon-bleu WH2 repeat protein)
- PLOD2 (procollagen-lysine,2-oxoglutarate 5-dioxygenase 2)
- IGSF3 (immunoglobulin superfamily member 3)
- RASSF2 (Ras association domain family member 2)
- PLEKHA7 (pleckstrin homology domain containing A7)
- BAIAP3 (BAI1 associated protein 3)
- ARFGEF3 (ARFGEF family member 3)
- STXBP1 (syntaxin binding protein 1)
- UBE2L6 (ubiquitin conjugating enzyme E2 L6)
- CACNB3 (calcium voltage-gated channel auxiliary subunit beta 3)
- CEMIP2 (cell migration inducing hyaluronidase 2)
- NOVA2 (NOVA alternative splicing regulator 2)
- SORBS1 (sorbin and SH3 domain containing 1)
- EPPK1 (epiplakin 1)
- PIK3AP1 (phosphoinositide-3-kinase adaptor protein 1)
- C2CD4C (C2 calcium dependent domain containing 4C)
- CLU (clusterin)
- ZNF516 (zinc finger protein 516)
- HMGCR (3-hydroxy-3-methylglutaryl-CoA reductase)
- ZCCHC24 (zinc finger CCHC-type containing 24)
- L1CAM (L1 cell adhesion molecule)
- SLC1A1 (solute carrier family 1 member 1)
- GLUL (glutamate-ammonia ligase)
- BRD2 (bromodomain containing 2)
- MRC2 (mannose receptor C-type 2)
- CRLF1 (cytokine receptor like factor 1)
- RUNX2 (RUNX family transcription factor 2)
- HID1 (HID1 domain containing)
- EFNB2 (ephrin B2)
- ELL2 (elongation factor for RNA polymerase II 2)
- LANCL3 (LanC like family member 3)
- SNTB1 (syntrophin beta 1)
- DPP4 (dipeptidyl peptidase 4)
- CRYBG1 (crystallin beta-gamma domain containing 1)
- ACSM3 (acyl-CoA synthetase medium chain family member 3)
- TPPP (tubulin polymerization promoting protein)
- DEPDC7 (DEP domain containing 7)
- TNS4 (tensin 4)
- STARD5 (StAR related lipid transfer domain containing 5)
- FSD1 (fibronectin type III and SPRY domain containing 1)
- LMO7 (LIM domain 7)
- LTBP1 (latent transforming growth factor beta binding protein 1)
- RASGRP2 (RAS guanyl releasing protein 2)
- TMEM98 (transmembrane protein 98)
- CA2 (carbonic anhydrase 2)
- JUN (Jun proto-oncogene, AP-1 transcription factor subunit)
- MICB (MHC class I polypeptide-related sequence B)
- CSRP2 (cysteine and glycine rich protein 2)
- ROR1 (ROR family WNT receptor 1)
- PEG10 (paternally expressed 10)
- SQLE (squalene epoxidase)
- MT2A (metallothionein 2A)
- PTPRU (protein tyrosine phosphatase receptor type U)
- GAS2L3 (growth arrest specific 2 like 3)
- RAB31 (RAB31, member RAS oncogene family)
- GLDC (glycine decarboxylase)
- SEPTIN5 (septin 5)
- TLE1 (TLE family member 1, transcriptional corepressor)
- NEBL (nebulette)
- GLI2 (GLI family zinc finger 2)
- ABLIM2 (actin binding LIM protein family member 2)
- CYP4F22 (cytochrome P450 family 4 subfamily F member 22)
- CEP55 (centrosomal protein 55)
- FHL1 (four and a half LIM domains 1)
- CTIF (cap binding complex dependent translation initiation factor)
- CXADR (CXADR cell adhesion molecule)

Low expression (97):
SAXO6, PLD6, CREBZF, ZNF276, AXL, TEX15, MSL3B, NRIP1, ALDH3B1, EPC1, LRRC41, PSMB10, SPAG7, SLC2A4RG, DCAF15, SLC7A11, RCHY1, ANO1, MNT, AZGP1, ZBTB2, STC2, PBRM1, KEAP1, ATN1,
DRC4, ODAD2, IRS1, ADGRG6, CDC42EP3, TRIP6, BRD7, MAP3K11, NCBP2AS2, KDM6A, ELFN1, PHF19, NFKBIA, C12orf57, GHITM, HS3ST1, OPA3, C11orf68, JADE2, MAZ, BCL9L, ZBTB38, AJUBA, CIRSR, SET,
RTEL1, TOR3A, GAS6, ZIC5, DESI1, TCEAL4, CDX2, ANKRD39, TNFRSF10A, TEPSIN, ARHGAP23, CRAMP1, SERPINH1, ATXN7, TRIAP1, PDE3B, BPTF, TRIM16, ZCCHC3, ZNF646, TNFRSF6B, ZMYND11, IFITM3, NAB2, NFATC2IP,
SESN2, USP30, HOXB4, ARID2, RAB40C, TTF2, BAG1, NKAP, ZNF777, FAM171A1, PCGF3, PDE4B, SENP6, ZSWIM8, ATP9A, ZNF165, UBTF, SLC38A5, KMT5A, INPP5E, STX4, ADGRF1
